# 3hr simvastatin

Organism: Rattus norvegicus
Source: Enrichr library TG GATES 2020
Set type: genes differentially expressed in rat or human cells and tissues after a compound
Resource: https://toxico.nibiohn.go.jp/english/

Genes (59):
Abcb1a, Ablim3, Acot4, Acsm2, Akr1c12, Angptl4, Arrdc3, Ccnd1, Cdh17, Cited2, Clca2, Cpt2, Cux2, Cyp4a1, Cyp7a1, Dhrs7, Egr1, Elovl6, Epha2, Eri2, Evc, Fam151b, Fcnb, Fgf21, Gadd45a,
Gadd45b, Gfra1, Hes1, Hsd17b2, Hykk, Inmt, Klf11, LOC100912622, Mdm2, METTL7A1, Mmd2, Otub2, Pak1, Pcp4l1, Pde4b, Pdp2, Pnpla3, Prnp, Rab30, Rassf4, Rgs16, Rgs3, Rhob, Slc10a2, Slc1a2,
Slc22a5, St6galnac3, Stk24, Sult2a6, Tnfsf13, Tom1l2, Traf6, Trib3, Tsku
